Organism: Homo sapiens
Source: Harmonizome dataset NIBR DRUG-seq U2OS MoA Box Gene Expression Profiles
Set type: drug perturbation
Association: gene-drug perturbation associations by differential expression of gene following drug perturbation
Measurement: gene expression by RNA-seq

Increased expression (10):
- ROMO1 (reactive oxygen species modulator 1)
- OLFML3 (olfactomedin like 3)
- POLR2L (RNA polymerase II, I and III subunit L)
- RPL35A (ribosomal protein L35a)
- COX6B1 (cytochrome c oxidase subunit 6B1)
- UQCR11 (ubiquinol-cytochrome c reductase, complex III subunit XI)
- FAU (FAU ubiquitin like and ribosomal protein S30 fusion)
- RPS15 (ribosomal protein S15)
- NDUFA9 (NADH:ubiquinone oxidoreductase subunit A9)
- UQCR10 (ubiquinol-cytochrome c reductase, complex III subunit X)

Decreased expression (11):
- DDB2 (damage specific DNA binding protein 2)
- MYL6 (myosin light chain 6)
- MAGED1 (MAGE family member D1)
- MCM3 (minichromosome maintenance complex component 3)
- LRRC37B (leucine rich repeat containing 37B)
- HNRNPA2B1 (heterogeneous nuclear ribonucleoprotein A2/B1)
- NFKBIA (NFKB inhibitor alpha)
- KTN1 (kinectin 1)
- JDP2 (Jun dimerization protein 2)
- KPNB1 (karyopherin subunit beta 1)
- SF3B6 (splicing factor 3b subunit 6)

Set: BA-74-WG29_0.01uM
Dose=0.01uM, Dantrolene, Ryanodine 2 receptor antagonist;Ryanodine 1 receptor antagonist targeting RGS4, RYR1, RYR2 (Novartis, 6914273)
Link: https://pubchem.ncbi.nlm.nih.gov/compound/6914273
